# FKBP9

Organism: Homo sapiens
Source: CM4AI KOLF21J CRISPRi Gene Perturbation Atlas, Harmonizome

Up-regulated genes (202):
SLCO2B1 MEIS1 NDRG1 PIRT NR5A1 SORBS2 RHEX ENTHD1 LRRD1 TBX18 SOCS5 HLA-DPA1 ASB5 PLA2G10 EMP1 DUSP8 TAS1R3 SLC9C2 FGF11 PLK1 ABHD18 CSF1R GCNT3 IL21R PRR29
MYBPC3 FGFBP1 DOK2 NLRP4 QNG1 ERAP2 GJB6 TAS2R19 PRG2 BZW1 TAS2R5 PLK3 GK3 DMAC2L ZNF560 SUN5 BCL2L15 TRIM63 GALR3 DDOST CATSPERT KLK4 ERVV-1 CYP2E1 ARHGAP40
TNFRSF17 LAMA4 MUC20 CCL1 PLEKHG7 GABRR3 FOXA1 ADAM7 LDHAL6B DMP1 FAM81B ASPA ARL14EPL NXPE1 ABCA9 MEDAG OPRK1 MBP TMEM95 DEFB134 CDH5 CLDN5 NUBPL TRAF3IP3 AOC1
LPAR1 CALHM3 ENPP6 PPP1R3D CSDC2 NMRK2 MUCL3 FBXO39 SCRT1 MINDY4B LAMP3 CD300LF HMX3 ZG16B CDKL4 LRRC63 KCND3 ERVFRD-1 C20orf204 NOA1 P2RX7 ERLN CABP7 HHEX PCDHGA4
MAGEA10 MYMK TMEM212 HFE TRPM8 SCRG1 PCDHGA3 STX11 NDP KASH5 CCR3 LRTM2 CPN2 IGIP SLC22A6 ZNF534 KLHL1 TM4SF19 FNDC8 GLRA3 IL11RA IRAG2 CAMK2B LBX2 CCR9
RGL4 CHRD CFAP65 KLHL41 HSPB3 FGF10 ARGFX FAM228A MILR1 TSHZ1 LMX1A UPK1A SKOR2 EFCAB9 TEX35 PTGDR2 TBC1D10C GSTT2B RPA2 PIP CYP26A1 RYR1 TXN2 RPEL1 TAF9B
LIF CSTL1 ADAM29 EPCAM IRGM TRIM74 FKBP6 PITX2 CSRP3 PADI1 LYL1 EPX OR52N4 F5 GTSF1 SIX1 F7 MLN TMEM121 CSNK2A1 CD48 UPB1 NEMF ANGPTL5 OLAH
TMEM213 BBS5 RPL35 SPOP KCNE2 TMOD1 PPP1R3C TNFRSF19 CASTOR2 GREP1 GGACT LAG3 CLEC18B LTB4R2 GMFG PLSCR5 NHP2 DNAJC22 SPDYE11 PNLIPRP1 OSTN RHOXF2 SCIN OR6B1 CDH17
CD177 PDC
